Gene set: CPC007 A549 6H-ncgc00183244-01-10.0
Species: Homo sapiens
Database: Enrichr library LINCS L1000 Chem Pert
Set type: genes differentially expressed after treatment with a drug or compound
Resource: https://clue.io/

Up-regulated or higher (30):
ABR AFF1 AKAP13 ASS1 ATP2B3 ATP5PO BTF3P11 CCNE2 CD33 CHM CLEC7A COIL CPNE6 CTSS CTSZ DEFB1 FZR1 HTR5A IGHMBP2 KDM4A MTMR7 NFKBIB OXA1L PIGF PPT1
PSMA2 RPA2 SNAP25 ZNF821 ZNF862

Down-regulated or lower (24):
- CEP85 (centrosomal protein 85)
- FAM234B (family with sequence similarity 234 member B)
- ASF1A (anti-silencing function 1A histone chaperone)
- ANXA11 (annexin A11)
- ADO (2-aminoethanethiol dioxygenase)
- CHRD (chordin)
- RBMS1 (RNA binding motif single stranded interacting protein 1)
- QTGAL (queuosine-tRNA galactosyltransferase)
- CALM1 (calmodulin 1)
- ARHGAP35 (Rho GTPase activating protein 35)
- DPF2 (double PHD fingers 2)
- CD2BP2 (CD2 cytoplasmic tail binding protein 2)
- KRT34 (keratin 34)
- FOXG1 (forkhead box G1)
- LYRM1 (LYR motif containing 1)
- ATXN7L1 (ataxin 7 like 1)
- CDK16 (cyclin dependent kinase 16)
- HCG4B (HLA complex group 4B)
- ASGR1 (asialoglycoprotein receptor 1)
- STK10 (serine/threonine kinase 10)
- TUBB6 (tubulin beta 6 class V)
- BID (BH3 interacting domain death agonist)
- B4GALT1 (beta-1,4-galactosyltransferase 1)
- ASAP3 (ArfGAP with SH3 domain, ankyrin repeat and PH domain 3)
